# K562 MLN8054 10UM 24H

Organism: Homo sapiens
Source: Enrichr library Sciplex Drug Perturbation Signatures 2025
Set type: genes differentially expressed after treatment with a drug or compound
Resource: https://jaspar.elixir.no/

Up-regulated or higher (497):
IGF2BP3, SMC4, DCAF6, ARHGAP15, SLC25A21, R3HDM2, ANKRD36C, OSBPL8, MIS18BP1, CNST, ANKS1A, CNOT4, PIK3CB, TOP2A, PKN2, SFMBT2, ACSM3, UBE2H, HBG2, PPP2R5C, TMOD1, XPO4, AQR, SLC25A37, TRIM58,
ARID1A, ANKRD27, COLGALT2, TCERG1, PAN3, POLG2, SMG1, NT5C3A, KIF20B, CDK17, MBOAT1, ABCC4, DROSHA, DST, HECTD1, TBC1D5, DCAF7, WRN, EPB41, CRPPA, PRELID2, MAPRE2, HIVEP1, EIF2S2, CORO1C,
AGTPBP1, NR2C2, STAT5B, SKA2, ZNF638, PRKAR2A, RECQL5, NFIA, YY1AP1, WDR44, ACBD6, MLLT10, FAM222B, N4BP2L2, TANGO2, PTK2, SHLD1, ZDHHC14, TENT2, FBXL20, IPO11, HDAC3, CLYBL, BRIP1, CPQ,
DENND1A, PPARD, PITPNB, BCAS3, PHF12, SUMF1, NCKAP1L, CERT1, ADAMTS6, PLCB1, SEC22A, CBFA2T2, RAB3GAP1, XPOT, HERC2, FOXP1, PTPRJ, SCAND3, RBM20, GOLIM4, CCND3, SPECC1, USP15, METTL5, MAP4,
PEBP1, YME1L1, DPM1, ANO10, IP6K1, ATP5MC2, OGA, SENP6, MON2, MBNL1, NFATC2, GDPD1, RNF215, HERC4, CANX, TRIM56, FBXL17, PTH2R, KEL, ESYT2, LMBR1, STIM1, HBG1, CDYL, DPP9,
SNX8, DSTYK, SLC25A13, TMEM267, RNF24, RHCE, COA1, SCARB1, ZNF124, STXBP5, USP14, ARID1B, CCDC88A, XRN1, TESC, CAMTA1, DCAF17, AVL9, RTTN, MBTD1, H2BC15, INTS6, DDX24, CKAP5, ANKFY1,
SLC11A2, BCL7A, MAP2K5, NIPSNAP1, TNRC6B, KDM5B, SMARCC1, EEIG2, NEK7, EIF2AK1, GSK3B, CHPT1, SMIM8, CENPF, RUNX1, ROBO2, MAP1B, ERC2, TLK2, WNK1, NUP54, RPRD1B, PPFIA1, SRSF4, EPG5,
ABCC5, JAK2, ABHD5, ZNFX1, PRKAR2B, SLC27A2, ARHGAP24, ACADM, RCL1, MAGED1, PHKB, RBL1, ZFPM1, FAM117A, HELZ, HYCC1, SNX29, RYBP, NFATC3, LRRFIP2, FYCO1, SPG11, RLF, BAHD1, HBZ,
COX19, GABRG3, DYNC1H1, UBE3C, STYXL1, USP24, ANP32B, TRIM27, PHIP, VTI1A, RNF138, WDR37, RHOBTB3, IKZF1, STK24, MINK1, ARHGAP28, PIP4K2A, POM121, WNT5B, CREB3L2, GPATCH8, ZCCHC7, UBAP2, ARID3A,
CTCFL, TRIM33, TP53BP1, ABHD18, FOXO3, USP32, SDHA, PHF21A, ETFA, GDNF, SLC12A6, NCAM2, AMMECR1, MDM4, GATAD2A, PFKFB4, HMBS, CPED1, ELL2, IPO9, FOXK1, CNNM2, DHX29, ELF2, NIPAL3,
SPTA1, BUB1, CHD9, ZNF782, NLRP1, FAM174B, ZXDC, GULP1, GYPB, IL6ST, CNOT2, NCOA1, H2BC5, CALN1, TMEM164, RPS23, TCF12, UPF2, ZFAND6, ATP11C, HAUS2, BRWD1, ZNF562, ZNF292, MAPK1,
DNAH14, RAB40C, RPS29, POLK, ASH2L, IDH1, ZBTB35, HERC1, TAOK3, GSE1, PIEZO1, ZNF609, TAFA2, OSBPL9, ABCA8, CAP1, OGFOD3, PSPC1, MYO3B, CR1L, RREB1, WDR70, TXNIP, MANBA, LTBP1,
OSBPL6, GNAQ, RPLP1, ASAH1, PPP1CC, SYNJ2, FUBP3, TRPM7, RORA, STX5, MYLK3, FAM20B, NSMCE2, TET1, SLC12A9, SETD2, RIPOR3, ZC3H8, TMEM135, DMXL1, SYNRG, ZNF627, RNF111, TP53, TFR2,
CPEB1, CBLL1, CHCHD3, PPARA, WAC, GMPR, GPHRA, TOM1L2, RNF115, SIL1, GPBP1, MED13, SCAI, CUX1, MCF2L2, RAD51B, FAXDC2, ASXL1, MAD1L1, RSRP1, NPL, CHD1, SMPD4, PUM2, POLR2A,
CD46, PPP1R21, EXOC6B, ATG5, UQCC1, FCHSD2, ELOF1, EVI5, TLK1, G3BP2, NEDD4L, VPS13D, CTSB, ACVR1, RICTOR, NUSAP1, ACAD10, PROC, KAT6B, MARK4, CAMK2G, TXNDC16, DCAF10, ZFPM2, OAT,
RPL37, LARP4B, GALNT10, LARP1B, RPL12, TMEM87A, PDPK1, PCBD2, KDM3B, BCAT1, XPR1, SCAF4, ST8SIA6, ARAP3, TNFAIP8, TENM1, BLVRB, MFSD2B, PCDH9, ATXN2, CYBRD1, MOB1B, HSPA4, DOCK9, ATP7B,
SGMS1, MYO1D, ABCB10, PCNX4, NBAS, USP49, IQGAP2, ADIPOR1, MICU1, SLC2A13, TOP1, TMEM245, PSMF1, CYB561A3, SLCO2B1, TMC6, PPIL2, RTN4, BABAM2, MYO16, PCMTD1, HBA1, UBE2L3, PIGU, TRA2A,
ELOVL6, NPRL3, AGPAT5, RABGAP1L, MARCHF3, SAFB, OXCT1, PICALM, RHAG, HECTD4, KIAA0586, UBE2O, TCF7L2, MORC3, DNAJC9, TRIM24, BAZ1A, UBR3, GPBP1L1, KDM2B, ZEB2, ABO, PSIP1, GABPB2, MARCHF8,
PLCL1, ZNF431, CDC14A, UBAC1, CPPED1, PDS5A, SNX6, PPP4R3A, LRP6, DIP2A, LGR4, GAB3, ATP11B, ST7L, KMT2D, DYM, CREB5, NEBL, LOC112694756, VWDE, PSME3IP1, DCAKD, ZNF611, ABL1, ST3GAL2,
H2AC6, ROCK1, DMD, PHYKPL, EPS15, ALPK1, NEMF, PTGES3, RPL32, CEP192, SLC16A1, BCR, NDC80, VRK1, PPIL4, JARID2, GINM1, SBNO1, PRKCQ, KANSL1, SH3GL3, FRYL

Down-regulated or lower (499):
AAK1 ABCA7 ABHD2 ACACA ACER3 ACSL4 ACTN4 ACTR3 ADAM17 ADAMTS14 ADAMTS3 ADCY7 ADCY8 ADGRB3 ADGRE5 ADGRV1 AFG2A AGO3 AIG1 AK1 AKAP9 ALDH1A2 AMPD3 ANK1 ANK3
ANKRD11 ANKRD52 ANTXR2 AP2S1 AP3B1 APOC1 ARF1 ARHGAP18 ARHGAP6 ARID2 ARID5B ARL15 ARL5A ARL8B ASCC3 ASPH ASPM ATAD3A ATP5F1B ATRX AUH BACH2 BCOR BHLHE40 BLTP2
BMP2K BRD4 BST2 BZW2 CAB39 CALR CALU CAPN2 CAPRIN1 CARD11 CASC3 CASK CASS4 CBL CCDC124 CCDC91 CCNI CCT8 CD2AP CD44 CDC42BPA CEP290 CEP295 CEP85 CFAP36
CFDP1 CFH CFLAR CHCHD10 CHCHD2 CHD7 CLASP1 CLIC1 CLIP1 CLIP2 CNKSR3 CNTNAP2 COTL1 COX5B COX8A CSDE1 CSE1L CTBP2 CTNNA1 CTSC CTSL CUL4A CUTA CYRIB DAPK1
DCHS2 DDX46 DEAF1 DFFA DIAPH1 DIP2B DSCAM DSPP ECSIT EEF1D EFTUD2 EGFL7 EIF2B3 EIF3I EIF3M EIF4E EIF4G1 EIF4G2 EIF4G3 EIF5B ENO1 ENOX2 EP300 EPAS1 EPRS1
ESRRB ETF1 ETV6 EXOC6 EXPH5 FAF1 FAF2 FAM120A FAM135A FAM13A FAM193A FANCC FBXL13 FBXO28 FDFT1 FGF13 FHIT FKBP5 FLNA FNBP1 FNDC3B FOSL1 FTH1 FTL GAB2
GABRE GAPDH GAPVD1 GART GBE1 GCFC2 GCLM GLUL GMNN GNB1 GNPDA1 GOLGA2 GOT2 GPATCH4 GSTP1 GTF2H1 GTF2I H3-3B HCFC1 HDLBP HNRNPF HOMER1 HOOK3 HPCAL1 HSP90AA1
HSP90AB1 HSP90B1 HSPA5 HSPA9 HSPB1 HSPD1 HSPG2 HUWE1 IGF1 IGF1R IGF2BP1 IGF2BP2 IMMP2L INTS8 IPO7 IQGAP1 IRF3 JMJD1C KCNQ5 KDM2A KHDC4 KIF13A KIF21A KIF2A KLHDC10
KLHL13 KMT2A KMT2C KPNA6 KRT8 KYAT1 LAPTM4B LDHA LDHB LDLR LIMA1 LMNA LRPPRC LRRC61 LRRC8B LRRFIP1 LUZP1 MACF1 MAML2 MAN1A1 MAN1A2 MAP2K1 MAP3K2 MAP3K3 MAP4K3
MAP4K4 MAP7 MAPK14 MAST2 MBD5 MCM10 MCM7 MDN1 MFSD12 MICAL2 MOB1A MOB3B MRPL13 MSI2 MSN MTCL2 MTDH MTF2 MTHFD1L MTOR MYB MYH10 MYO19 MYO1E NAA15
NAA25 NASP NBEAL1 NCKAP1 NCOA2 NCOA3 NEMP1 NFAT5 NFE2L1 NGLY1 NLN NMU NOL10 NPAT NR2F2 NR3C1 NR6A1 NUCB1 NUCKS1 NUP107 NUP153 NUP155 NUP210 NUP214 NUS1
P4HB PA2G4 PAFAH1B1 PARD3B PARG PARP14 PCDHB16 PCNP PDCD11 PDE4DIP PDE8A PDXDC1 PHACTR4 PHF20 PHGDH PIBF1 PIK3C2A PIR PKM PKP4 PLEC POLA1 POLH POLR1B POTEF
PPIB PPP3CA PPP3CC PRCC PRDX1 PRDX4 PRKCA PRKCB PRKDC PRMT5 PRPF3 PRRC2C PSMD12 PSMD2 PSMD8 PSME4 PTBP1 PTBP3 PTPN1 PTPN7 PTPRB PTPRC PUS7 PWWP3A PXDN
QKI RAB11FIP1 RAB22A RAB6A RACK1 RAI14 RANBP9 RAPGEF1 RBBP5 RBBP8 RBM15 RBM6 RBMX RC3H1 RERE REV1 RFC2 RHBDD2 RHOA RHOH RNASE1 RNF157 RNF169 RNF213 RPL15
RPL18 RPL19 RPL27A RPL29 RPL30 RPL38 RPL4 RPL7A RPLP2 RPS12 RPS16 RPS18 RPS19 RPS5 RPS7 RRP15 RSL1D1 SACK1A SAMSN1 SCD SCFD2 SCN9A SEC24D SELENOI SEMA3A
SEMA4B SEPTIN11 SERBP1 SF3A3 SF3B1 SF3B3 SFPQ SFTPA2 SH2B3 SIK3 SKI SLC10A7 SLC20A2 SLC23A1 SLC25A1 SLC25A15 SLC25A2 SLC25A36 SLC2A3 SLC38A1 SLC38A9 SLC39A11 SLC3A2 SLC6A6 SMAD3
SMAP2 SMARCC2 SMC5 SMYD3 SON SORCS1 SORT1 SOS1 SPATS2L SPIDR SPIRE1 SPTBN1 SRGN SRMS SRP72 SRPK2 SRRM2 SRSF11 SSB SSBP2 SSR1 ST6GAL1 STAT5A STIP1 STON2
SULF2 SUPT3H TAF15 TAF3 TAGLN2 TANC2 TBL1XR1 TCOF1 TCP1 TEX10 TFCP2 TFPI TGFB1 THOC2 TIAM2 TIMP1 TMBIM6 TMEM120B TMEM209 TMEM273 TMSB10 TOMM40 TPI1 TPM3 TRAP1
TRAPPC10 TRPS1 TSC22D2 TSLIG1 TTC28 TUBA1B TUBB TULP4 TXLNG TXNRD1 UBA52 UBL4A UBP1 UBR4 UBR5 UCK2 UGGT1 URM1 USP6NL UTP20 UTP6 UVRAG VARS1 VCP VEGFB
VIM VMP1 VPS53 WASF2 WDR43 WSB1 XPO1 XPO5 XRCC2 XRCC5 YARS1 YDJC YIPF6 YTHDF2 YWHAB ZBTB11 ZBTB38 ZC3HAV1 ZFAND3 ZFR ZNF106 ZNF804B ZSCAN5A ZYX
